Compound: dihydroergotamine
Species: Homo sapiens
Database: DSigDB
Evidence: expression signature from Connectivity Map microarrays

Down in HL60 cells (292):
ABCE1, ACACA, ACADM, ACLY, ACTL6A, AGPAT5, AKAP1, AMD1, ANP32A, ANP32E, ASNS, ATF5, ATIC, ATR, B4GALT5, BAG2, BCAT1, BCL11A, BCL2, BOLA2, BOP1, C1QBP, C8orf33, CA2, CBS,
CCDC85B, CCDC86, CCL5, CCND2, CDC42EP3, CDK4, CEBPZ, CHORDC1, CHST12, CISD1, CITED2, CLEC11A, COA4, COCH, COQ8A, CTH, CTPS1, CTSG, DAZAP1, DDX10, DDX18, DDX21, DENR, DESI1, DIMT1,
DKC1, DLAT, DLX2, DNAAF5, DNAJA1, DNAJC12, DPYSL2, DUSP7, EBNA1BP2, EEF1E1, EIF1AX, EIF2B3, EIF3B, EIF3J, EIF4E, EIF4EBP1, EIF5B, ELOVL6, ENOPH1, ENTPD1-AS1, EPRS1, ERLIN1, ESF1, EXOSC2, EXOSC7,
EXOSC8, FAM117A, FAM216A, FAR2, FARSA, FASN, FAT1, FTSJ1, FUT4, G3BP2, GAR1, GARS1, GART, GEMIN4, GNL3, GNL3L, GPD1L, GPN3, GRAMD4, GRB10, GRPEL1, GSPT1, GTPBP4, HAUS7, HDHD5,
HEATR1, HGF, HMGCS1, HNRNPD, HSPB1, HYPK, IARS1, IDH3A, IFRD2, IGFBP7, INTS13, IRAK3, IRF8, ITGAL, KBTBD11, KIAA0930, KIF21B, LARP1, LGR4, LOC101060521, LRP8, LRRFIP1, LYRM1, MAK16, MARS1,
MAT2A, MEST, MFNG, MIR1292, MIR3658, MIR664B, MPO, MRPL12, MRPL24, MRPL3, MRTO4, MTA1, MTHFD2, MTR, MYB, MYC, MYCBP2, NAA15, NAT10, NDUFAF4, NIBAN1, NIP7, NOC3L, NOL8, NOLC1,
NOP14, NOP16, NOP56, NR2F2, NREP, NUCB2, NUP160, NUP210, NUP98, OGFOD1, ORM1, ORM2, OSBPL1A, PA2G4, PAICS, PAK1IP1, PALM2AKAP2, PCMT1, PDCD11, PDCD2, PDSS1, PER2, PFAS, PFDN2, PHGDH,
PLXNA1, PNO1, POLD2, POLR1C, POLR1G, POLR3E, PPAN, PPAN-P2RY11, PPAT, PRDX4, PRELID3B, PRMT3, PRPF19, PRTN3, PSAT1, PSMG1, PSTPIP2, PTGER2, PTGER4, PUM3, PUS1, PUS7, PWP2, RABGGTB, RASGRP2,
RBFA, REXO2, RIOX2, RLIG1, RPIA, RRAGD, RRP15, RRP1B, RRS1, RUVBL1, SCRIB, SDF2L1, SEH1L, SERBP1, SHLD2, SIGMAR1, SLC16A1, SLC19A1, SLC19A2, SLC1A4, SLC1A5, SLC25A32, SLC27A2, SLC29A2, SLC38A1,
SLC39A14, SLC39A6, SLC7A1, SLC7A11, SNHG17, SNORA56, SNORD110, SNORD19B, SNORD45A, SNORD45B, SNORD45C, SNORD57, SNORD86, SNRPD1, SORD, SPTBN1, SQLE, SREBF2, SRM, SRP72, SRPRB, SRSF7, SSB, STC2, STOM,
SUPV3L1, SYNCRIP, TCERG1, TDG, TFAM, TFB2M, TGDS, TIPRL, TOMM70, TPD52, TRIB3, TRIM13, TRIM14, TRMT11, TSEN2, TSLIG3A, TTC27, TWNK, U2SURP, UAP1, UBAP2, UBE2J1, UBIAD1, UCHL5, UCK2,
UNG, URB2, UTP18, UTP25, VARS1, WDR12, WDR3, WDR43, WT1, XBP1, XPOT, YARS1, YRDC, YTHDC2, ZBTB24, ZNF587B, ZNHIT6

Up in HL60 cells (136):
GAS7, H2AC6, CENPE, PTPN22, HBP1, FLRT2, PLSCR1, CREM, MX2, ANXA1, CDK19, TXNIP, APOBR, PECAM1, IFI30, SIPA1L1, H2BC12L, SAMSN1, ANXA2, QDPR, H2AC19, RNASE6, LXN, TREM1, ICAM4,
SEL1L3, RBM47, THBS1, SRGN, ARL4C, PRKAR1A, H2BC5, AMY1B, MALT1, PICALM, GABARAPL3, CYTH1, TYROBP, WIPI1, BTG1, CDC25C, H2AC18, COPA, AREG, THEMIS2, SGK1, LMBRD1, CHST2, PACSIN2, SH3TC1,
FAM13A, ADD3, HPSE, RGS2, PIK3R2, ENTPD1, ARHGEF40, ARHGEF3, IFNGR1, CSGALNACT1, CTSB, CD86, SMPDL3A, ATXN1, NEK2, VCAN, CD38, GPR183, EPB41L3, DNAH17, BZW1, LOC100506718, TPM4, PPP1R16B, IL1RN,
TNFRSF21, FTH1P5, CHN2, DDB2, LIMS1, CPD, CASP1, YWHAZ, CTNNA1, SAT1, FAM111A, SPTAN1, GABARAPL1, BEX1, KYNU, H2BC12, UBXN4, AMY1C, PTPRC, LPXN, NQO2, CD55, MAFB, AMZ2, PTGS2,
ACTG1P4, DUSP4, GNG11, AXL, SDC2, F11R, MT1F, CLEC2B, GNG7, DOCK4, YPEL5, TNFAIP6, TRAF3IP2, AMY1A, POLD4, LAPTM5, SLC16A10, CCL20, AMY2A, CCL22, TIMP1, PLCB1, FTH1, FUCA1, AKAP13,
ABCA1, NR4A2, RAB31, ASAH1, RIT1, HLA-DRA, SERPINB1, TRIOBP, CCNG2, AMY2B, GBP2
